Organism: Homo sapiens
Source: CM4AI KOLF21J CRISPRi Gene Perturbation Atlas, Harmonizome

Up-regulated genes (298):
SLC30A4, ARFGAP2, IFIT2, STAB1, TEX19, ALOX15B, HES4, DSC1, OLIG3, MAMDC4, ITGAX, RNF34, PHOX2A, CEBPE, ATP13A3, NOX1, N4BP1, UBR5, SYCP2L, PPP1R12B, OR10AG1, CIMIP2B, ARR3, SAV1, WNT4,
TMEM184A, VSIG10L2, TKTL1, CDH10, MISP, MMP17, ZAR1, CELA1, NNMT, CPA2, RUNX2, PLAAT2, NCBP2L, CLRN1, IRX5, MAPKAPK2, CCDC92B, BRD4, TNFSF4, FGF21, PCARE, ATP1A4, TAOK3, CRYAA, RHOJ,
CFAP206, ANKLE1, TBC1D3B, ANKRD30B, AOC3, LDHD, KLHL42, SPINK5, CSMD3, TMPRSS6, BMX, SLC6A17, XRCC3, ARHGDIB, BNIPL, HSD11B1, SFTA2, CNR2, PLXNB3, MMP3, RNF185, DEFB131B, CUL7, RNF39, HMX3,
CEP120, GDF7, ITSN1, AGPAT1, SMPX, DNAH9, SLC36A2, AXDND1, NGDN, FAM3D, CDC20B, CNTN3, RXFP3, LRRC37A3, RNASE11, C17orf113, MBD3L3, ARG1, ALDOB, DERPC, RNH1, SDSL, OR4D1, SMIM40, LMOD3,
TUBA3E, FPR1, WDR90, LGALS2, TLR7, FH, AMDHD1, SIGLEC14, KCNJ2, ATG4D, C22orf42, GNG13, MEPE, ITGAM, SAMD4A, SLC19A3, TDRD10, AADAT, OPRM1, VAMP1, H4C14, KLHL13, PTPN20, ROCK2, TMCC1,
CD200R1, SCN2B, COL10A1, FAM153A, GOLPH3L, ADAMTS13, MYH13, DNAJB11, DOK2, TPPP, NKAP, ACSF2, CDKN2D, KRTDAP, C1orf232, JMY, AP1G1, CD79A, ZNF843, IGF2R, NR1H4, CYP2E1, HEPACAM, SIX2, ITGA10,
SLC46A3, TNR, NIBAN3, TTR, EVI2A, SLC6A4, WFDC13, SH2D7, ZNF518A, PLA2G2A, LMAN2L, PDXK, NEUROD2, CD1D, CFAP61, NPBWR1, MTFMT, ACTR3B, PRSS48, HBZ, TMEM235, SLC25A41, OR2T8, H2BC26, SLFN13,
GINM1, TRPV6, SPACDR, NLRP7, PRDM13, LOC124905976, CAPSL, KLHL33, ZNF621, PIEZO2, IL1R1, CRHBP, HTR3B, NAA11, CEMP1, ARPP21, DLX4, LHFPL5, RAX, PCDHB11, PTAR1, HLX, SEPTIN12, LILRB3, NDRG1,
THRSP, PPP6R2, SPMAP1, SLC49A3, TSPO2, JAKMIP3, PGAM4, SPINK6, OCLN, GPR174, CIMIP2C, TMCO2, FGF7, FOXR1, MICAL3, SYCE3, TERB1, SLC22A8, PDGFC, MAGEB17, KCNK18, ACY3, GABRE, ANKRD63, UBIAD1,
RPS27L, CYP27A1, PIP4K2A, TAF7L, TNFRSF14, CCL5, CCDC42, GJD2, ZNF423, MYO7B, GCNT7, LRTM3, CFAP97D1, CRACD, SCGB3A2, LARGE1, THSD7B, WFDC11, SPMIP8, MINDY4B, EPHB2, UBE4B, CHRNB1, CASP1, ZNF471,
ARL5C, ASGR2, ZSCAN21, KIF1A, CBY2, PGC, VSIR, PRDM7, RASGRF1, FAM178B, ZNF80, DPF3, CNOT9, RUFY4, CUL2, ELAVL4, SLC5A1, EFNA5, ENTPD3, SMPD1, PF4V1, TMEM63C, RAB44, GNAT1, DRC10,
SPATS1, AQP4, ARHGAP22, FYB2, OTOF, KIAA0753, ASB15, ETV7, LONRF3, PCDHA7, SMAD3, RGPD4, REN, CACNA1S, GJB1, GPNMB, ASCL5, IFIT1B, CD27, C10orf90, FCN1, FOXG1, ITGBL1

Silenced gene: UBE2B
